Organism: Homo sapiens
Source: Enrichr library MCF7 Perturbations from GEO
Set type: genes differentially expressed in MCF7 cells after a perturbation
Resource: http://www.ncbi.nlm.nih.gov/geo/

Up-regulated or higher (371):
AAAS, ABCB9, ACTA1, ACTN4, ADAM21P1, AFP, AGPAT1, AIDA, ALAS1, ALDH2, ALDH3B2, ALOX15, AMBN, AMH, AMOTL2, ANAPC2, AP1AR, APOD, APOL5, APOL6, APPL2, ARFIP2, ARHGAP33, ARHGDIA, ARHGEF11,
ARID3A, ASNS, ASS1, ATF3, ATN1, ATOSB, AUH, AXIN1, BANF1, BCL2L1, BEX4, BSG, BTBD2, CA11, CACNA1B, CACNA2D2, CACNG4, CADPS2, CALCOCO1, CALR, CAMTA2, CAPN1, CARS1, CASQ2, CBS,
CBX4, CBX8, CC2D1A, CCDC7, CD180, CDC42BPB, CDCP1, CDH13, CDK18, CDSN, CEBPB, CEBPG, CENPB, CENPT, CES1P1, CETN1, CFAP43, CFH, CFI, CHAC1, CHRM5, CHST2, CIRSR, CITED2, CKM,
CLDN9, CLIC4, CLPTM1, CNOT3, COX20, CPA3, CRABP2, CTAGE8, CTF1, CTRB2, CYP7A1, DCAF15, DDA1, DDIT4, DDX39B, DDX51, DDX6, DEF6, DEPTOR, DHRS11, DIRAS2, DMWD, DOK5, DPEP3, DRP2,
DUSP13B, E2F1, EEF1A2, EFNB1, EGR3, EHF, ELAVL2, ELP3, EMP3, EPHX1, ETNK2, ETS1, F7, FADS3, FAM184A, FBXL6, FCGR2B, FGF22, FGF9, FILIP1L, FKBP1A, FKBP8, FOXRED2, FRAT2, GABBR1,
GABRP, GAPDHS, GARS1, GCG, GDI1, GIMAP4, GJB4, GLUD2, GLYR1, GPR37L1, GRINA, GSTM4, GTPBP2, H1-10, H2BC13, HBA1, HBD, HBZ, HCAR3, HCN2, HERPUD1, HGS, HLA-DMB, HMGA1, HNRNPUL1,
HOMER2, HOXC4, HSF2, HSPB6, HTR6, IFT81, IGF2, IGFBP4, IL18RAP, INHA, INHBE, INO80B, ITGA5, JAK2, JUND, KCNMB4, KCTD13, KCTD15, KDELR1, KDM6B, KHDRBS2, KIAA0319, KIF21B, KIF5A, KLHDC3,
KLK7, KLRG1, KRT13, KRT6A, LARP1, LATS1, LINC00115, LINC00312, LMBR1L, LOC100130331, LOC100510224, LOC283683, LOC642846, LRP5, LTBP4, LY6E, MAP3K1, MAP4K5, MAPRE3, MARS1, MAZ, MBL1P, MBNL2, MGAT4C, MGLL,
MGP, MID1IP1, MNS1, MRPL2, MTA1, MTHFD2, MXRA8, MYO18A, MYO1D, N4BP3, NAB2, NABP2, NAPA, NBEAL2, NEK3, NNAT, NPIPA1, NPIPB15, NPIPB3, NR1D2, NRSN2, NUCB1, NUPR1, OR1G1, P2RX2,
PALM, PAQR6, PCGF1, PCK2, PDE9A, PDLIM7, PDPR, PHGDH, PIK3R2, PILRB, PKM, PKN1, PLA2G12A, PLA2G2D, PLAT, PLEK2, PLK1, PLXNA3, PMAIP1, PPDPF, PPP6R1, PRAF2, PRDM14, PRICKLE3, PRKCSH,
PRKY, PRPH, PSPH, PTPRO, PTPRU, RAB5C, RAPGEFL1, RARG, RASA4, RASA4CP, RBM42, RDH16, REEP1, REG1CP, RIN2, RNF126, RNF208, RNF39, RPS6KA2, RSL24D1, RSRP1, RUSF1, RYR1, S100A7, S100B,
SAMD9, SARS1, SBNO2, SCAMP4, SCGB1D2, SCN5A, SERPINE2, SERPINF2, SF3B4, SGK3, SH3GLB2, SHH, SHMT2, SHOX, SLC1A4, SLC1A5, SLC25A21, SLC2A4RG, SLC35F6, SLC3A2, SLC43A1, SLC4A2, SLC7A11, SLC7A5, SMARCD1,
SMARCD3, SMYD5, SNX16, SNX24, SOX12, SOX13, SP4, SPTBN2, SSBP3, SSTR1, STRN4, STXBP2, SYNDIG1, SYNE3, TAAR2, TAF1C, TAF1D, TARS1, TBC1D10B, TBC1D17, TFAP4, TFF2, TGFB1, TLN1, TMA16,
TMC6, TMCC2, TMEM268, TNFSF10, TNNI3, TP53, TPM4, TRAF1, TRHR, TRIB3, TRIP10, TRPC5, TRPM2, TSC22D3, TTR, TTTY9A, TUBB4A, TUBB7P, UCP2, ULBP1, ULK1, UPK1A, UPK2, USP27X, VAMP2,
VAV1, VEGFA, VEGFB, VN1R1, VWA1, WBP2, XAB2, XPOT, XRCC3, YARS1, YBX2, YWHAE, ZBTB3, ZFTA, ZKSCAN3, ZNF141, ZNF286A, ZNF580, ZNF750, ZNF770, ZYX

Down-regulated or lower (229):
PLEKHS1, TRBC2, LRRC49, TNIP3, ADAM2, SLC68A1, OPRK1, FGD2, ACTR8, SPIN2A, GALR2, CARD8, TGIF2, PYGL, IFNAR1, GCKR, EGR1, KRABD4, MRPS28, CELA2B, HTRA1, C2, LRRK1, CCDC70, ALPK3,
SH3TC1, WRNIP1, USP49, TH, KLHL23, PTCD2, LOC100272216, HSD17B11, SRGAP2, EMCN, LHX5, RYR3, JMJD6, IFT88, HMHB1, CCNJL, CA9, LOC100507328, DNASE1, NDRG1, BARD1, PMP22, TREM1, GRAMD1C, MSMO1,
PARP11, MTTP, SOX1, KCNE1, MKI67, CTAGE11P, DCAF10, PGM1, PHEX, NPIPB5, RAB11FIP5, AOC3, CHIT1, RPAIN, ST3GAL1, NOTCH2NLA, BNIP3, EGR2, PANX1, ZRSR2P1, BLM, PGBD5, TMSB15A, POU5F1P4, LRRC36,
AKAP12, HTR2A, UTF1, FAM111A, MEOX1, ZBTB16, LYPD1, S1PR2, DGLUCY, TRAIP, FAT1, LHX6, SAP30L-AS1, LOC100510692, PARD6A, PDE11A, CSTA, BCL2L10, EAF2, SERPINI1, LOC100506699, IMPG1, CRISP3, PTCH2, CYP17A1,
LDHC, PMS1, KIRREL1, MKLN1, MAP7D3, H2BC3, CDR1, TESC, GOLIM4, RAB3B, EGLN3, CRYM, LGALS14, ZNF165, FICD, MGA, LPXN, UBE4A, BRINP3, DSN1, UGT1A10, STAT4, CHAF1B, CBARP, NOL10,
ULK4, ASPN, EXOSC10, SCGB1D1, LXN, COX7A1, H1-6, INTS7, REG3A, EDA2R, SYN3, SLC30A10, CFAP44, INTS8, UPP1, MYO9A, CRYBG1, HSF2BP, CTSZ, AASS, FIRRM, ENTPD7, TNS3, CHML, SFTPD,
PMCHL1, THADA, FJX1, PPP1R14D, MYC, KCNJ3, H3C1, KIAA1549L, TARP, BIN3-IT1, ASAP1-IT1, H3C7, C3orf18, RETREG1, SAA2, TREX2, CCDC33, TPK1, CSRP2, PTGS2, CALY, ERBB4, FBXO4, HESX1, RNASE2CP,
HLA-DRB1, MDN1, SMNP, HBBP1, ACYP2, CTAGE1, NAALADL1, PPP1R10, KRT36, APBB1IP, GPR157, SLC12A8, TAS2R14, CPN1, MMRN2, NME5, MACF1, BTBD8, TFPI, UGT1A4, IVL, OPN1MW, THG1L, HTR2B, CUL9,
HCRTR2, CLIP4, RAMP1, SOX9, FKBP6, H1-5, ACR, PCOLCE2, TIAM2, DKK2, PCYOX1L, ATOH1, GPC3, DHX9, IER3, CCDC102B, MANBA, CRISP2, MYH7, HSPA1B, NDUFAF7, CGREF1, AGBL3, CPM, GNAT2,
UGT2B17, NFAT5, SCO2, RAI2

Gene set: glycine GSE62673 mcf7:165
Study: GSE62673
